Gene list: K562 BUSULFAN 10UM 24H
Species: Homo sapiens
Database: Enrichr library Sciplex Drug Perturbation Signatures 2025
Set type: genes differentially expressed after treatment with a drug or compound
Resource: https://jaspar.elixir.no/

Up-regulated or higher (499):
TRNAU1AP, STON2, RPS27, UBE3C, NLRP1, PPP2R1B, GALNT11, BCAS3, GPC5, STK40, CMBL, PIP5K1A, SMG5, RAPGEF2, TPT1, VPS41, CIZ1, RCOR1, ANP32A, PFKP, CDH12, UBE2D2, SLC25A15, BRIP1, SLC38A1,
HECTD4, SEPTIN6, ABHD2, PIEZO1, NARS1, XRCC6, ACVR2B, FAM222B, PLA2G12A, GNAS, KMT2A, PARVB, PSMD12, GATA3, EEF2K, HLA-E, NSMCE2, RACK1, NUMA1, SMC4, KIF13A, ACTR2, PPP2R2A, ARID4B, SLC39A6,
CEBPZ, MED23, RPS2, ZER1, PDXDC1, HDLBP, TMCO1, KCNH2, CEP162, HNRNPD, LRBA, RPSA, ITGB1, DENND4A, BNIP3L, ATP6V1C1, HIRA, RPLP1, ABCA8, GBE1, RPS13, PCSK6, SMG7, ARIH1, GTF2IRD1,
RPS6KA5, LUC7L, UBE2D3, PPDPF, HBG1, ARHGAP24, AFG2B, ABCF2, PPP2R5E, HIP1, LIN54, XPO1, EVI5, PRELID2, SNX14, UTP4, REV3L, SPATS2L, SNRPE, COX19, CSDE1, MAP3K1, CARHSP1, SLCO2B1, PCDHB16,
SLC20A2, MTPN, ATP1B3, ST3GAL3, ELAVL1, ST3GAL2, ASXL2, RNASE3, ANKRD17, SLC7A1, PIGU, NIPBL, DSPP, SNU13, EVL, MAGT1, TMEM135, LMTK2, LMBRD1, TYW1B, XPO7, CEP170, TNKS2, MAD1L1, FAR1,
TPM3, FAM13A, SFTPA2, CEP95, CHML, SRPK2, CELSR2, RTCB, SERGEF, KDELR2, SMIM44, COG5, CPEB3, HNRNPUL1, USP37, DOP1A, MED15, COX6C, PSME4, GABRG3, PHKA2, MAML2, SRRM1, SRMS, TXNDC12,
PPP3CC, SYMPK, RPS14, SCD, PSMA5, NCOA3, PRDX1, TNFRSF1B, ITGAV, ROBO2, RPS9, PRPF38B, YWHAZ, CSTPP1, USP34, SMYD2, RERE, ADAR, VWA8, DYRK1A, RNPS1, CDC42BPB, RPL32, ADGRB3, LOC112694756,
EZR, OLA1, ZMYM2, MCFD2, RPL13A, VPS13B, PDE7A, YARS2, SOX6, BUB1B, ZRANB3, FAM193B, VKORC1L1, SLC6A6, SMG1, PRR11, KDELR1, PDS5B, KPNA1, RPLP0, ABHD5, CEP128, ZNF644, SNRPA, PABPC1,
RPL27, NFE2L2, PGPEP1, QPRT, PPP1R9B, NR2F2, SLC25A2, LMAN1, ZC3H15, GYPE, FUT8, WNK1, TMEM192, EIF2A, ARAP1, ACAD9, RAB3GAP1, ATP5F1B, ARHGAP11B, MARCHF7, HSDL2, RPS6, PCDH9, RPS8, CDC42BPA,
ZNF638, RPL18A, ACAP2, APBB2, USP8, FUCA2, MRTFA, NDUFS6, VAPA, DHTKD1, MYO9A, OGDH, CREB1, NQO2, ZNHIT1, ARHGAP35, NUCKS1, PSPC1, MAPRE3, FBXL17, MARK4, ZFPM2, RNF213, DGCR8, CDKAL1,
HS2ST1, SENP6, EIF4G3, TSC22D2, DIAPH3, HMMR, HBG2, MED13, MARCHF6, KBTBD2, EIF2S1, DOT1L, SLC25A33, RNF217, BMPR2, COPB1, KRT19, KSR1, ZNF678, STRN, SNX29, BZW2, UBR5, SLC19A1, SPIDR,
KDM5C, SRSF10, CDC16, HELZ, SNAP29, ERP29, OSBPL8, CDK5RAP2, MYADM, ZC3H14, PRKRIP1, PRAME, HSPB1, CHD8, TAPBP, ZNF217, WAC, THRAP3, DNAJB14, ATP6V1D, CHAF1A, P4HB, RBM15, STAU2, CAMKMT,
NUP153, SPAG9, CHD9, SBNO1, TUBA1B, PPP3CA, CPPED1, PTPRA, TRAM2, SERTAD2, HNRNPU, HERC1, BCR, STX6, VPS37A, PI4KA, RPL12, AP1G1, IL12RB2, IGF2BP1, PSMC6, VEZF1, ST8SIA6, DLG1, CNOT2,
CRK, UBXN7, SYNE2, RTN4, EPN2, RPL3, TRIM33, XPO6, MUSK, MRPL20, NCAPG2, AFDN, COPA, HNRNPR, NAA11, EIF3H, MAP4K3, CYBA, MOB1B, RHAG, SMARCC1, RSL24D1, MCM3AP, NGLY1, GIT2,
TMEM164, HDGF, PRP4K, ATP13A3, GFRA1, RPL27A, XRRA1, NCOA6, CTTN, PCLAF, VPS35L, PDE11A, PDIA3, TMEM165, ACVR1, THUMPD2, SNX9, AKAP9, KRT18, CALU, RIC1, PARD6B, CUX1, AP2M1, HUWE1,
DDX42, KPNB1, SRSF11, RPS6KB1, RPL35A, R3HCC1L, KIF2A, NPLOC4, CLASP1, CANX, KDM7A, VMP1, GNB1, POFUT3, GFOD1, SLC35E1, PIKFYVE, DCAF16, HCFC1, AVL9, CDC42SE2, ATP2B1, UBE2K, BMS1, UBR3,
CTNNA1, RBM39, ZBTB7A, SLC7A6, CLOCK, RIOK3, ZNF146, MEF2A, USP9X, HBE1, EP300, BRI3BP, RBM26, PANK2, STK24, VEZT, RNF34, ANKRD11, ALPK1, ZFHX3, KIF20B, IFNAR1, H2BC15, ERC1, SMCHD1,
BLVRB, BRD8, ANK1, BDP1, CNBP, RPL19, TASOR2, TTC27, UBR4, GLO1, RPS7, SLC35E2B, PRKDC, GATAD2A, PPM1D, RPS6KC1, ITGA5, USP1, ZFPM1, GSK3B, CHD7, TSPAN5, PRDX5, DHCR7, NFAT5,
PRNP, BTBD2, PFN1, MARK3, QKI, DPY19L3, PUS7, SLC25A12, IGF2R, GATAD2B, PCYT1A, RANBP2, MAN1A1, SCAF8, KRT8, THOC2, ZFP36L1, GTF2B, MTHFR, TUT7, H2AZ2, RPL23A, SORCS1, RHOBTB3, LARP4,
RBBP5, HM13, RPL6, SMAD3, SNX13, SMYD3, RPS3A, IQCB1, MBD4, RPL5, NUP205, MTCL2, FLNB, RNF38, RABGAP1L, SLC29A1, PICALM, ADIPOR2, UQCC1, APOE, SUSD1, GPBP1L1, TULP4, PPP6R3

Down-regulated or lower (500):
FAM168A, ALDH1A2, USP42, PHACTR4, PI4KB, OXNAD1, CSNK1D, KLHDC10, CCDC88A, GABRA3, NDUFAF2, RAB27A, SDHC, NVL, PIBF1, ZNF274, ATXN7L1, ABCA7, ADARB1, ZMYM4, SOS1, ADSS2, HOOK2, ECM1, CNTNAP2,
ATP6V0A2, BTBD1, NDUFA10, MEIS2, NUP210, REPS1, ASPM, GOLGA2, BTRC, ATXN2, PTRH2, EIF3I, EPB41, BACH2, ABCB7, IPO7, ANTXR2, STX18, GNPDA1, LRRC8B, SEMA4B, POLR2J3, XRCC4, ARHGAP21, TAF1,
MEIOB, CDC27, HNRNPH1, MLXIP, ANKIB1, BLTP1, LCLAT1, TAF3, NUDT3, GOT2, GOLGA3, BTNL9, RPL28, SEC63, ENTPD5, ACYP2, PHF20, ADGRE5, GSPT1, ST6GAL1, PARP1, MTX2, ADD3, GPR107, IGBP1,
CAMK2G, ARL15, EML4, ABHD3, TTC7B, CENPK, NMU, ZDHHC14, WDR44, ZNF215, LTBP1, NBAS, FAM171A1, CEP85, CDC123, FANCI, FBXO42, R3HDM1, ACBD6, RCC1, SMC1A, RSRC2, BCOR, LIN28B, RORA,
HLCS, RASSF3, RNMT, MAP3K4, OSBPL3, LONP1, PAAF1, PSMD14, IKBIP, CALM2, UBE2L3, ATP5MC2, ZNF292, DEPDC1B, VTI1A, HDAC7, ZC3H8, GTF2E2, GOLGA4, SLC25A5, USP45, ZNF277, RICTOR, ADNP, NUCB2,
YBX1, KDM3B, CALR, ANK3, SEC13, FDPS, MAP3K3, NAA50, SLC25A13, PGK1, DMD, PRKCA, SUPT3H, ZC3H7B, ABCC5, GNA13, TBC1D22B, MON2, BCAT1, ZNF518A, PKIB, HMGCS1, FGF13, SUCLG2, KIF2C,
G3BP1, ETV6, RPL11, PIP5K1B, RANBP9, DNAJC5, PDXK, ZMYND8, HADHA, RNF138, EXT1, CREBBP, CENPP, PPARD, PAFAH1B2, HSP90B1, NCAM2, NNT, INTS9, ZNF609, DKC1, NSD3, SLC27A5, UBE4B, NLK,
ARB2A, DCAKD, DIAPH1, WDR45, ZMYM5, ASH1L, CMTR1, EEF1D, GPATCH8, PDCD6IP, ACTN4, VIM, CALN1, RHD, TOP3A, CCDC57, TMEM39B, ACACA, RPL29, CFAP20DC, ISG20L2, PSME3IP1, DHX15, DNAAF9, LSG1,
MAP3K5, SEC14L1, BRAF, COX8A, RHEB, MRPS16, EYA3, CCDC138, CTBP2, FAF2, UBE4A, CLASP2, EMID1, NLN, HSPG2, PIK3CB, NAV1, ACO2, ANO10, PEX14, RLF, KMT2C, SLC9A1, TNIK, MYL4,
TAOK1, EIF3E, VGLL4, HDAC8, CFAP161, UXS1, SLC2A3, ITGB1BP1, RIC8B, NARS2, MINDY2, NUP98, GEMIN5, VPS13D, HSPA4, PHTF2, PITX1, CHD4, CHPT1, HOXB3, RBM6, SERP1, PTPN7, SLC44A5, PIGM,
NSMAF, BTF3L4, PLCD1, ORAI2, CR1L, RARS1, PRKAR2A, SFXN5, SNX6, TUBGCP5, AGAP3, AFG2A, PPA2, ECHDC1, MGAT5, IDE, UBE2E1, ZNF789, YARS1, IMMP2L, FRRS1, STT3A, SMAP2, TGOLN2, TAC4,
PLCL1, GDA, CBFB, EIF3M, AHCYL2, UBTF, SLC25A37, SMARCA4, LUZP1, ITFG1, ILRUN, RTN3, ZFX, SLA2, FNDC3B, MAN2A1, SLC35F5, NKTR, L2HGDH, MDN1, LRP8, CSPP1, ZNF83, GPSM2, ALG8,
SATB2, MAP2K1, CEP85L, CADM2, SEH1L, UBE3D, WDR12, CDC73, DLGAP3, BMP2K, PRDX2, CNTN5, GART, JMJD1C, PUM1, YEATS2, POU2F1, EFTUD2, FNBP4, ARFGEF2, MPC1, LRP12, ANXA2, PPIB, TMEM245,
ZYG11A, VCL, ENOSF1, CTDSPL, MTERF1, TBC1D22A, WDR4, UBE3A, DIP2B, SEC16A, TBCA, ANLN, LRP6, PTGES3, PRIM2, CPEB1, TRAPPC8, ZNRF3, MAPKAP1, MICAL3, CLASRP, CERS6, MACF1, ZNF367, RREB1,
XPO4, ARF1, UQCRH, FNDC3A, DNAJC1, CCDC66, CCDC150, MYH9, CPED1, HSPA5, DHX37, SREBF2, FBXO28, FCHSD2, ACSS2, FOXJ3, HDAC4, QSOX1, WDR33, MIPOL1, NCOR1, MTFR1, MZT2B, GUSB, SLF2,
HIBCH, IQGAP1, NFIA, CDCP1, PITPNA, PRKCB, IGF2BP3, ETF1, USP25, TBC1D8, RUNX1, SOS2, BRCA1, TUBB, KYAT1, MSI2, CLTCL1, MAPK1, LONP2, CCNY, IMMP1L, ENOX2, TM9SF4, LUC7L2, PARD3B,
SPTB, SLC39A11, PKN2, HPCAL1, LMBR1, NEDD4, SRBD1, DNMT1, CCND3, TIMP1, BLTP3A, ITCH, NIBAN1, BCL2L1, ESYT1, STRN3, STXBP5, UBAP2, REEP3, GTSF1, TMEM267, KANSL1, ZNRF1, RBFOX2, SNX3,
TSLIG1, ELOVL6, CDK19, TUT4, ADGRV1, PPP1R21, OCIAD1, PHC3, SLC6A8, TUFM, EP400, ZFYVE28, CSMD1, AK1, GARRE1, SLC7A11, CBFA2T2, TRIP4, CLSTN1, TNFAIP8, SCAI, H2BC8, COP1, ZNF611, CABIN1,
SEC22A, FAT1, SCAF4, KIAA0586, UGGT2, ZNF562, GON4L, DRC8, G3BP2, KIAA0319L, RC3H2, ATG10, TRIM24, SFT2D2, SIL1, MICU2, FLNA, GPCPD1, PIGN, ARID1B, BICRAL, CWC27, PPM1H, CUL7, CNOT4,
STAT5B, APOO, TBC1D5, ERI3, ZNF721, SEPTIN9, PKP4, SCFD2, TECPR2, ARHGAP6, MBNL2, MRPL48, ABL2, MTDH, NSD2, SETD2, MACO1, HEATR5B, LYRM7, RCC2, TAOK3, DENND1B, EIF4B, YTHDF2, RC3H1
